# HD Grade 3 Markers In Human Caudate Nucleus (HG-U133B) GSE3790

Organism: Homo sapiens
Source: Enrichr library HDSigDB Human 2021
Set type: gene signatures collected for Huntington's disease research
Resource: https://www.hdinhd.org/

Genes (1481):
AASDH, ABHD12, ABHD12B, ABHD17B, ABI3BP, ABLIM2, ACAD11, ACAP3, ACBD5, ACE, ACER3, ACSL5, ACSL6, ACSS3, ADAM23, ADAMTS9, ADCY1, ADCY5, ADCYAP1R1, ADD2, ADGRL3, ADRB1, AEBP2, AFDN, AFF3,
AGAP2, AGAP3, AGTRAP, AHSA2P, AIDA, AJUBA, AK3, AKAP10, AKAP14, AKAP5, AKIRIN2, ALG2, AMER2, AMER3, ANAPC16, ANAPC4, ANGPT2, ANKFY1, ANKH, ANKIB1, ANKRD10, ANKRD33B, ANKRD34A, ANKRD37, ANKRD40,
ANKRD44, ANKS1B, ANLN, ANO6, ANTXR1, ANTXR2, AP1S2, AP2A1, APBA1, APBB1IP, AQP4, ARF3, ARGLU1, ARHGAP18, ARHGAP20, ARHGAP21, ARHGAP32, ARHGAP42, ARHGAP5, ARHGEF26, ARHGEF37, ARHGEF40, ARHGEF7, ARL13B, ARL6,
ARL6IP6, ARMC3, ARMCX4, ARMCX5-GPRASP2, ARPC5L, ARPP21, ARRB1, ARRDC2, ARRDC3, ARRDC4, ASAH2, ASH1L, ASPH, ASPHD2, ASXL1, ASXL2, ATAD1, ATCAY, ATF7, ATG4C, ATL1, ATP11A, ATP2B2, ATP6V0E1, ATP8A2,
ATPAF1, B3GALNT1, B3GAT2, B3GLCT, B3GNT2, B3GNT5, B4GALT1, B4GALT6, BANP, BBX, BCAT1, BCL11A, BCL11B, BCL2L11, BCL6, BCR, BDH2, BEND6, BLOC1S5, BMP2K, BMPR1B, BMPR2, BOC, BPTF, BRSK2,
BRWD1, BSPRY, BTBD10, BTBD7, BTBD9, BTNL9, C1QC, C1QTNF4, C1QTNF5, CAB39L, CACNA1B, CACNA1C, CACNA1E, CACNB4, CACNG4, CACNG8, CADPS, CALCOCO2, CALD1, CALHM6, CALN1, CAMK1D, CAMK2D, CAMK4, CAMKK1,
CAMTA1, CAPS2, CAPSL, CARMIL2, CARNMT1, CAVIN2, CBFA2T2, CBR4, CCAR1, CCDC117, CCDC14, CCDC146, CCDC34, CCDC39, CCDC50, CCDC6, CCDC74A, CCDC74B, CCDC80, CCDC82, CCDC88C, CCM2, CCNL2, CCNT1, CCNY,
CD109, CD36, CDC14B, CDC14C, CDC26, CDC42SE1, CDC73, CDCA7, CDH8, CDK13, CDK19, CDK5RAP2, CELF2, CELF4, CELF5, CENPV, CEP44, CEP95, CFAP100, CFAP126, CFAP157, CFAP251, CFAP263, CFAP299, CFAP300,
CFAP43, CFAP44, CFAP52, CFAP70, CFAP91, CFAP97, CFC1, CFC1B, CFL2, CFLAR, CGNL1, CHD1, CHD2, CHD6, CHDH, CHMP3, CHPT1, CHRM1, CHST5, CHST6, CHST9, CHURC1, CIART, CIMAP1B, CIMAP3,
CIPC, CKLF, CLDN11, CLHC1, CLIC6, CLIP3, CLK4, CLMN, CMPK1, CMTM6, CMTR2, CNFN, CNIH2, CNIH4, CNKSR2, CNOT6L, CNST, CNTN3, CNTNAP3, CNTNAP3B, CNTNAP3C, CNTNAP4, CNTRL, COL27A1, COMMD2,
COMMD6, COPS9, CORO1C, COTL1, COX15, CP, CPLX1, CPLX2, CPNE5, CPNE8, CPT1C, CRACD, CRACDL, CRB1, CREB1, CREB5, CREBRF, CREBZF, CRISPLD1, CRTAP, CSMD1, CSPP1, CSRNP1, CSRNP3, CSTF3,
CTNNB1, CTR9, CTXN1, CWF19L2, CXCL14, CXCL16, CXXC5, CYB5B, CYBRD1, CYCS, CYP2U1, CYP4X1, CYRIA, CYS1, DAAM1, DAB1, DAB2IP, DACH1, DACH2, DAD1, DAW1, DCAF12, DCAKD, DCBLD2, DCC,
DCDC2, DCLK1, DCLK3, DCUN1D1, DDR2, DDX21, DDX5, DDX54, DENND1B, DENND6A, DGAT2, DGKE, DGKH, DGKI, DHFR, DHFR2, DIAPH3, DIO2, DIP2B, DIPK2A, DIRAS1, DLC1, DLG2, DLGAP1, DLGAP3,
DLL1, DLX6, DLX6-AS1, DNAAF3, DNAAF4, DNAH12, DNAH5, DNAH9, DNAI3, DNAI4, DNAJC1, DNAJC12, DNAJC3, DNAJC5, DNAL1, DNALI1, DNER, DOCK5, DOCK7, DOCK8, DOCK9, DOK6, DPH3, DPH3P1, DPP10,
DPP6, DPY19L4, DPYSL5, DRAM2, DRC1, DRC11, DRC12, DRC8, DST, DTNA, DTNBP1, DTX3L, DUBR, DYDC2, DYNC1LI2, DYNLRB2, EBPL, ECRG4, EDEM3, EFCAB12, EFHB, EFHC1, EFNA5, EFR3B, EHF,
EID2, EIF4EBP2, ELAVL1, ELK4, ELL2, ELMOD1, ELOVL7, EMCN, EMP2, EMX2OS, ENAH, ENKD1, ENPP5, ENSA, ENTPD2, ENTR1, EPB41L4B, EPC1, EPHA4, EPHA7, EPHB1, EPHX4, EPPK1, ERBIN, ERCC4,
ERGIC1, ERGIC2, ERICH3, ERMP1, ETS1, ETV6, EXOSC6, EYA4, F11R, F5, FAHD2A, FAHD2B, FAM107B, FAM110C, FAM135A, FAM162A, FAM168B, FAM181A, FAM199X, FAM221A, FAM76B, FAM81B, FAM91A1, FANK1, FAR1,
FAR2, FAT3, FAXC, FBLL1, FBXL16, FBXL18, FBXL19, FBXL3, FBXO15, FBXO16, FBXO30, FBXO32, FBXO44, FBXO8, FCHO2, FDFT1, FGD4, FGF14, FGFR1OP2, FGL2, FIBIN, FIGN, FKBP11, FKBP5, FLT1,
FLT4, FMN2, FMNL2, FNBP4, FNDC1, FNDC3B, FNIP1, FNIP2, FNTA, FOXN2, FOXN3, FOXP1, FOXP2, FRAS1, FRG1, FRMD6, FRMPD2, FRMPD2B, FRMPD4, FYB1, FYRD1, G2E3, GAB1, GABRA1, GABRA4,
GABRB2, GABRB3, GABRD, GABRG1, GALNT15, GALNT17, GALNT4, GAREM1, GASK1B, GBP1, GBP2, GBP3, GDA, GDAP1, GFAP, GFM1, GFOD1, GFRA1, GIMAP7, GJB6, GKAP1, GLCCI1, GLIPR2, GLIS3, GLRB,
GLT1D1, GNA13, GNAS, GNB4, GNG12, GNG7, GOLIM4, GOLM2, GOLT1A, GON7, GOPC, GORAB, GPATCH2L, GPBP1, GPC6, GPD2, GPR137C, GPR146, GPR155, GPR158, GPR27, GPR85, GPRASP2, GPRC5B, GRAMD2A,
GRAMD2B, GRIA2, GRIA3, GRIN2A, GSKIP, GTF2A2, GTF2H5, GTF3A, GUCY1A1, GXYLT2, GZF1, H3-3A, H3-5, HABP4, HAVCR2, HEATR5A, HENMT1, HEPACAM, HERPUD2, HES5, HES6, HIP1, HIPK2, HMGB1, HNMT,
HNRNPA2B1, HNRNPC, HNRNPCL1, HNRNPCL2, HNRNPCL4, HNRNPM, HOGA1, HOMER1, HOOK1, HPS3, HS3ST4, HS3ST5, HS6ST2, HS6ST3, HSPB8, HUWE1, HVCN1, HYDIN, IDS, IFIT2, IFIT3, IFNGR1, IFT54, IFT56, IFT80,
IGDCC4, IGF1R, IGFBPL1, IK, IKZF1, IKZF2, IKZF5, IL17RA, IL17RB, IL17RD, IL33R, IL6R, INO80D, INPP4A, INSYN1, INTU, IP6K2, IRAG1, IRF2BP2, IRF2BPL, IRX3, ISLR2, ITFG1, ITGA2, ITGB8,
ITPKB, ITPRID2, ITPRIPL2, JADE1, JAKMIP1, JDP2, JPH1, JPH3, JPH4, JPT1, KANSL1, KANSL1L, KAT2B, KAT6A, KATNBL1, KCNA1, KCNA2, KCNC1, KCNC3, KCNH3, KCNIP2, KCNIP4, KCNMA1, KCNMB4, KCNQ5,
KCTD1, KCTD15, KCTD18, KCTD20, KCTD4, KCTD6, KDM1B, KDSR, KIAA1143, KIAA1549L, KIAA1958, KIF1A, KIF1B, KIF5A, KIF9, KIFC2, KISS1R, KITLG, KLF15, KLF3, KLF6, KLF7, KLHL13, KLHL24, KLHL29,
KLHL5, KLHL8, KMT2C, KMT2E, KRABD5, KRCC1, KRT222, KRTCAP2, KSR1, KSR2, LACTB2, LAMP2, LARP7, LATS2, LCA5, LCOR, LCORL, LDLRAD3, LEPROT, LHFPL3, LHFPL4, LIFR, LILRA1, LILRA2, LILRA3,
LILRA4, LILRA6, LILRB1, LILRB2, LILRB5, LIN7B, LINGO1, LIX1, LLGL1, LMTK2, LNP1, LNPEP, LNX1, LONRF2, LPAR3, LPAR5, LPCAT2, LPCAT4, LPGAT1, LPP, LRATD1, LRATD2, LRP10, LRP2, LRP3,
LRP6, LRRC10B, LRRC34, LRRC46, LRRC4B, LRRC4C, LRRC58, LRRC7, LRRC73, LRRC8A, LRRTM1, LTN1, LUC7L, LYSMD3, MACROD2, MAFB, MAFK, MAGEE1, MAGT1, MAL2, MALAT1, MAML2, MAN2A1, MANEAL, MAP2,
MAP3K1, MAP3K13, MAP3K2, MAP3K20, MAP3K8, MAP4, MAP4K4, MAP7D2, MAPK1, MAPK9, MARCHF4, MASP1, MAST4, MBNL1, MBP, MCC, MCMBP, MDM2, MDM4, MED1, MED28, MEG3, MEGF10, MESD, METTL9,
MFHAS1, MFRP, MGA, MGST1, MIAT, MIB1, MICU3, MIDN, MIER3, MIF4GD, MINDY1, MIR100HG, MIR101-1, MITD1, MKLN1, MKNK1, MKX, MOB1B, MORF4L2, MORN5, MPC2, MPHOSPH8, MRO, MRPS6, MS4A6A,
MS4A6E, MS4A7, MSANTD1, MSI2, MSRB3, MTA3, MTARC2, MTHFD2L, MTPAP, MTRF1L, MTURN, MTUS1, MXRA7, MYLIP, MYLK, MYLK3, MYO5A, MZT1, NABP1, NADK2, NAMPT, NAPB, NAPEPLD, NASP, NAV1,
NBEA, NCEH1, NCS1, NDFIP1, NDFIP2, NDRG3, NDUFA10, NEAT1, NEBL, NEDD1, NEDD4L, NEGR1, NETO1, NETO2, NEXMIF, NFATC2, NFATC3, NFIA, NFIB, NFIC, NFIX, NFKBIZ, NGEF, NHSL1, NIN,
NIPSNAP3A, NIPSNAP3B, NKTR, NLN, NMD3, NME7, NOS1, NPAS3, NPHP3, NPL, NRIP3, NRSN1, NRXN3, NSUN2, NSUN6, NSUN7, NT5C3B, NT5DC1, NTRK2, NUB1, NUDCD2, NUDT16, NUDT5, NUFIP2, OAF,
OBSCN, OCIAD1, OCIAD2, ODAD2, ODAD4, OFD1, OGFOD1, OGFRL1, OLA1, OLFM2, OMA1, ONECUT2, OPRK1, ORAI2, OSBPL11, OSBPL8, OSGEPL1, OSMR, OTUD6B, OTUD7B, OXR1, PACRGL, PACSIN1, PAGR1, PALD1,
PALM2AKAP2, PAN3, PAPLN, PAQR8, PARD3B, PARD6B, PARM1, PARP14, PARP9, PAX6, PBRM1, PCDH10, PCDH18, PCDH7, PCDHA1, PCDHA10, PCDHA11, PCDHA13, PCDHA2, PCDHA3, PCDHA4, PCDHA5, PCDHA6, PCDHA7, PCDHA8,
PCDHA9, PCDHAC1, PCDHAC2, PCGF5, PCMTD1, PCP4L1, PCYT1A, PDE7A, PDE7B, PDGFA, PDK4, PDP1, PDPK1, PDPK2P, PDXP, PDZD2, PDZD4, PELI3, PERP, PEX5L, PFKFB2, PGAP4, PGM2, PGM2L1, PGM5,
PHACTR1, PHACTR2, PHACTR3, PHC3, PHF20L1, PHKB, PHLDB2, PHOSPHO2, PHYHD1, PHYHIPL, PHYKPL, PIANP, PIGM, PIK3AP1, PIRT, PITPNM3, PKIA, PLCXD2, PLD1, PLEKHA6, PLEKHA7, PLEKHH1, PLPP5, PLPPR5, PLXDC2,
PLXNA4, PMEPA1, PMP2, PNCK, PNISR, PNKD, POC1B, POC1B-GALNT4, POGK, POGLUT3, PON2, POU3F2, POU6F1, PPARA, PPARGC1B, PPIL4, PPM1A, PPM1K, PPP1R18, PPP1R1A, PPP1R1B, PPP1R37, PPP1R9A, PPP1R9B, PPP2R2C,
PPP4R2, PPP4R3A, PPP4R4, PPP6R3, PRAG1, PRDM16, PREX1, PRICKLE1, PRIMPOL, PRKAA2, PRKAG2, PRKAR1A, PRKAR2A, PRKCB, PRKCE, PRKCG, PRKD3, PRKG1, PRKRA, PRLR, PRMT2, PRMT8, PROX1, PRPF38B, PRPF40A,
PRRC1, PRRT1, PRRT2, PRRX1, PSAT1, PSD2, PTAR1, PTEN, PTGR2, PTPDC1, PTPN13, PTPN14, PTPN21, PTPN5, PWWP2B, QKI, QSER1, QSOX1, RAB10, RAB11FIP4, RAB23, RAB27B, RAB28, RAB34, RAB39B,
RAB40C, RAB6B, RAB9B, RABL6, RALGAPA2, RANBP2, RAPH1, RASD1, RASD2, RASL10B, RASSF4, RASSF8, RBFOX1, RBFOX3, RBIS, RBM15, RBM17, RBM20, RBMS2, RBMS3, RBMX, REEP3, RELL1, REM2, REPS2,
RERG, REV3L, REXO1, RFFL, RFTN2, RFX2, RFX3, RFX4, RGMA, RGS22, RGS7BP, RGS8, RHBDD2, RHOA, RHOBTB3, RIC8B, RICTOR, RILPL2, RIMKLB, RIMS1, RIMS4, RLIM, RNF103-CHMP3, RNF112, RNF123,
RNF135, RNF144B, RNF149, RNF150, RNF157, RNF182, RNF19A, RNF20, RNF213, ROBO2, ROPN1L, RPL12, RPL22L1, RPL27A, RPS27, RPS27L, RPS6KA6, RSBN1, RSPH1, RSPH9, RTF2, RTKN, RTL5, RUFY3, RUNDC1,
RUNDC3B, RUNX2, S1PR3, SALL1, SAMD5, SAP30L, SASH1, SAV1, SBF2, SCAF11, SCAI, SCARA3, SCN2A, SCN2B, SCN4B, SCN8A, SCRT1, SDCCAG8, SEC11C, SELENOP, SELENOS, SEMA6A, SEMA6B, SEPTIN11, SEPTIN2,
SEPTIN3, SEPTIN7, SERBP1, SERF2, SERPINB1, SERPINB9, SERTAD4, SESTD1, SEZ6, SEZ6L2, SFMBT2, SFRP2, SGIP1, SGMS2, SGPP2, SGSM1, SH2D5, SH3BP1, SH3RF2, SHANK2, SHANK3, SHC4, SHISA7, SHISA9, SHPRH,
SIPA1L2, SKA2, SKAP2, SLAIN1, SLAIN2, SLC14A1, SLC16A14, SLC16A9, SLC18B1, SLC24A4, SLC25A18, SLC25A23, SLC25A36, SLC25A37, SLC26A2, SLC2A13, SLC32A1, SLC35B3, SLC35D3, SLC35F1, SLC35F3, SLC35F5, SLC38A2, SLC39A11, SLC40A1,
SLC41A1, SLC44A1, SLC44A3, SLC47A1, SLC47A2, SLC66A3, SLC6A15, SLC7A2, SLCO3A1, SLFN11, SLFN13, SLITRK4, SLITRK6, SMAD1, SMAD5, SMAD9, SMIM10, SMIM10L2A, SMIM10L2B, SMIM3, SMNDC1, SMOC2, SNAP23, SNCA, SNHG5,
SNORC, SNRPN, SNTG1, SNURF, SNX18, SNX30, SNX9, SOCS3, SON, SORBS2, SORCS1, SOWAHA, SOWAHC, SOX2, SOX2-OT, SOX6, SOX7, SP1, SP110, SPAG17, SPART, SPATA17, SPATA18, SPEF2, SPHKAP,
SPICE1, SPIDR, SPPL2A, SPRED1, SPRYD3, SPTBN1, SPTBN4, SPX, SQSTM1, SRGAP2, SRRM3, SRSF3, SSBP2, SSBP4, SSH2, SSPN, ST6GALNAC3, ST7L, ST8SIA3, STAMBPL1, STARD7, STAT1, STAT2, STAT3, STEAP2,
STK32C, STK33, STMN3, STON2, STOX1, STRIP2, STRN, STT3B, STX1B, STXBP5L, STYX, SUGT1, SUPT20H, SUSD4, SV2B, SVIP, SVOP, SYK, SYN2, SYNDIG1L, SYNE1, SYNGAP1, SYNPO, SYNPO2, SYNPR,
SYT12, SYT17, SYT3, SYT4, SYT6, SYT7, SYTL4, SYTL5, TAF1D, TAF4B, TANC1, TANC2, TAOK1, TAPT1, TARDBP, TBC1D16, TBCD, TBL1XR1, TCF4, TCF7L2, TDRD9, TEAD1, TEF, TEKT1, TENM2,
TEP1, TESPA1, TET2, TEX26, TEX9, TGFB2, TGFBR1, TGFBR3, THOC2, TIAM2, TIFA, TIMP2, TJP2, TLNRD1, TLR4, TMCC3, TMED10, TMED5, TMEM106B, TMEM107, TMEM119, TMEM121B, TMEM130, TMEM132B, TMEM132D,
TMEM138, TMEM14B, TMEM14C, TMEM14DP, TMEM14EP, TMEM150C, TMEM170A, TMEM178A, TMEM196, TMEM200B, TMEM218, TMEM232, TMEM25, TMEM267, TMEM33, TMEM63C, TMEM64, TMEM65, TMEM67, TMOD3, TMPO, TMTC1, TMTC2, TMTC4, TNFRSF19,
TNFSF13B, TNRC6A, TNRC6B, TOGARAM2, TP53INP1, TPBGL, TPCN2, TPM3, TRA2A, TRAPPC6B, TRDN, TRERF1, TRIM13, TRIM47, TRIM56, TRIM59, TRMT13, TRNP1, TRPS1, TSGA10, TSHZ2, TSLIG3A, TTC14, TTC29, TTC7B,
TTLL9, TTYH2, TTYH3, TUBE1, TUG1, TUSC3, TWSG1, U2SURP, UBE2B, UBE2D3, UBE2H, UBE2K, UBE2Q2, UBE2QL1, UBE2Z, UFM1, UHMK1, UHRF1, UHRF2, ULK4, UNC13A, UNC5A, UNC5D, UNC79, UNC80,
UNK, USP31, USP34, USP40, USP53, USP54, VANGL2, VAT1L, VPS13A, VPS13C, VPS53, VPS54, VSIR, VSTM2A, VSTM2L, WAC, WASF2, WDFY1, WDR11, WDR33, WDR38, WIPF3, WLS, WSCD2, WTAP,
XAF1, XKR4, XPNPEP3, YAP1, YJEFN3, YOD1, YPEL1, YWHAG, YY1, ZBED6, ZBTB10, ZBTB20, ZBTB33, ZBTB38, ZBTB41, ZBTB45, ZC3H12C, ZC3HAV1, ZCCHC12, ZCCHC18, ZCCHC2, ZCCHC7, ZDHHC2, ZDHHC20, ZDHHC23,
ZDHHC3, ZEB2, ZFAND6, ZFP62, ZFP91, ZHX1, ZMAT1, ZMYND12, ZNF117, ZNF207, ZNF275, ZNF326, ZNF385B, ZNF395, ZNF397, ZNF490, ZNF503, ZNF521, ZNF595, ZNF608, ZNF638, ZNF644, ZNF652, ZNF664, ZNF708,
ZNF716, ZNF718, ZNF726, ZNF728, ZNF732, ZNF90

Study: GSE3790
